NRG1
Homo sapiens, Harmonizome dataset LINCS L1000 CMAP CRISPR Knockout Consensus Signatures

neuregulin 1. The protein encoded by this gene is a membrane glycoprotein that that mediates cell-cell signaling and plays a critical role in the growth and development of multiple organ systems. An extraordinary variety of different isoforms are produced from this gene through alternative promoter usage and splicing. These isoforms are expressed in a tissue-specific manner and differ significantly in their structure, and are classified as types I, II, III, IV, V and VI. Dysregulation of this gene has been linked to diseases such as cancer, schizophrenia, and bipolar disorder (BPD). [provided by RefSeq, Jun 2014] (NCBI Entrez Gene Database, 3084)

Link: https://ncbi.nlm.nih.gov/gene/3084
Set type: gene perturbation
Association: gene-gene associations by differential expression of gene A following perturbation of gene B
Measurement: gene expression by L1000 assay

Increased expression (250):
TXNDC9, ANXA3, MAL, IFITM1, CASP10, ARID4A, CXCL8, SYNGR3, SELENOP, PPBP, RPA3, FABP7, GPM6B, CFI, CPVL, FOLR1, PAK1, HBB, COX7B, HACD3, SLPI, PHLDA1, EAPP, SIRT3, MT1E,
TSPAN6, GSTM3, SELL, AK4, COMMD10, DHRS2, CXCL12, COMMD8, CKS2, CGRRF1, DAZAP2, RAB11FIP1, S100A7, AKR1C3, CCND2, DCK, DEFB1, PCLAF, AKR1B10, RBM3, DMAC2L, CD59, ARPC5, JPT1, GCA,
CDC42, TSPAN13, DNAJB9, CDH2, KRCC1, TSPAN31, OLFM1, LCN2, ITM2A, TRAM1, PTHLH, ANXA6, LAPTM4B, NDUFS4, ARMCX2, SKP1, PEG3, GPR171, ATP6V1G1, B3GNT2, ITGAE, XIC, MAGT1, ERBB4, NHERF1,
RPL26, CD48, YIPF5, UGCG, RPL26L1, POLE2, PFDN4, CARHSP1, CCNA2, GALNT6, DOK5, SGPP1, MCUR1, ADD3, TFPI, LGALS13, RPL36, TM4SF1, TCEAL1, RASGRP1, CAPRIN1, PI3, GOLT1B, GUSBP3, EXOC5,
PIGP, GPR65, SELENOT, GEMIN2, F2R, HSBP1, KCNJ16, ASCL1, LSM1, GGH, IFITM2, FUT8, CDKN3, MRPS16, SET, VBP1, TAF9B, ANXA1, KLF10, CRK, MAD2L1, RPRD1A, RCN2, RPL35, TPM4,
CLDND1, AKAP7, MOCS2, GPM6A, CLNS1A, TAGLN2, RSL24D1, USP46, PSMA6, BDH2, GASK1B, CCNG1, PEX3, GATM, TNFSF10, HIGD1A, LIPT1, PELI2, KLHL7, TMEM267, FABP5, DLGAP5, TNNC1, STAT3, NUDT21,
CLU, ZNF652, CSRP3, MBIP, ZNHIT3, MARCHF7, SUB1, NUP37, ATG5, TFDP1, CETN2, LGALS3, MRPL42, SLC27A2, COPS4, NDUFB5, RPL35A, BEX1, SNRPD2, FCER1A, CLEC2B, NDUFB3, REEP5, CSTA, NAMPT,
ATP5MG, PIP5K1B, PNO1, MRPS33, PLPBP, ASF1A, MRPL17, CHEK1, ICAM3, MAT2B, LRRN3, GET1, TMEM38B, ZNF226, IL6ST, CCK, GTF2H5, HS3ST1, CSPG5, SPON1, MGST3, SERPINA3, TIMM8B, CAPZA2, RPS14P3,
PCSK1N, DKK1, NUBPL, NTRK2, NMU, ZNF140, ATP5F1C, HIKESHI, TMOD3, MSMO1, IFI27, RHOB, NMRK1, MDK, METTL5, ADPRM, CCL14, LGALS1, IFIT1, MNAT1, NDUFB1, HSDL2, UXT, PRKCH, MYL12B,
FASTKD3, RPS5, NTAQ1, NCOA4, SKIC8, NPM1, NAT1, CASP4, TXN, ZNF22, CDC14B, CRYAB, ZNF277, RMND1, PRDX2, IFT52, F2RL1, RAB4A, TCTN3, LYRM4, LY6H, NFATC3, MCL1, B3GALNT1, CST3

Decreased expression (248):
GREM1, TCTA, GPNMB, RPS4Y1, AEBP1, PLXNB2, SPOCK1, KIAA0930, IPO13, PMP22, RAPSN, TMEM158, PBX3, COL1A1, CXCL9, PDZRN3, NVL, CD40, DNAJA3, VEGFA, PYGB, TGM2, ACADVL, POSTN, COL6A2,
SKIC2, WDR7, DCT, KRT7, MLPH, TPSAB1, MICAL1, CTBP2, PLXNA1, LDOC1, NUPR1, NEAT1, C3, RABEP2, MMP1, PLXND1, LONP1, MTUS1, IRS2, ARNT2, ITGA5, PRKCSH, ZDHHC6, CDK5RAP3, KANK1,
RIPK4, COL7A1, LUM, VPREB3, PEX6, TCIRG1, DDAH1, SPON2, SORBS2, FBLN1, CTSA, H1-2, ACSL1, MICALL2, INTS1, NPIPA1, ENAH, AHNAK2, ADAMTS1, NT5E, POU2AF1, PKD1P1, LAMB2, PRAME, NAV2,
COL6A3, WDR13, SAFB2, KCNN4, SF3B2, JPT2, ZNF580, TLN1, PPP3CA, TGFB1I1, STK25, TACC2, ZBTB18, PAX5, CD320, RANGAP1, APOD, SERPING1, FASN, NKX3-1, DIPK1A, SERPINF1, GUSB, IRS1, DEGS1,
KLK3, HDLBP, GGA1, COL6A1, PXN, TIMP3, MAN2C1, MYH11, SLC20A1, ARHGEF18, PLPP3, TSC2, STX4, AGAP1, GSDME, CCL19, FAM13A, TEX261, SLC4A2, MAOA, OTUB1, SRRT, VPS16, GTF3C1, EPS8,
ASPN, PMEL, TBC1D4, EPHX2, PIK3CA, KLK2, SDC1, BAG6, PACSIN2, PI4KA, PDLIM4, NUDC, MFSD12, MITF, KCNN2, RGL2, CLCN7, USP7, DNAJB2, PDXDC1, MLXIP, SLC29A1, AMIGO2, PLOD3, ADAMDEC1,
CDC20, BGN, RNF40, PNPLA6, LOXL1, ISL1, DGS2, DYNC1H1, PLAAT3, SEMA3C, RBM10, EIF3B, CORO1B, IDH3B, SART1, ATG4B, CST6, ZNF692, MPRIP, TPCN1, CNPY3, FARP1, PLXNC1, HGS, KPNA6,
KDM4C, NME3, TES, ZNF395, CROCCP2, FN1, OSBPL10, COL16A1, NSUN5P1, TENT4A, HSPA1A, LEF1, DNMT1, HERC2, LHFPL2, TOX3, CCNL2, ITGB1, MAP3K5, IGFBP6, SH3BGRL, PPP1R7, DGKD, TXLNA, NARS1,
IGFBP5, REXO2, MAPK8IP3, TMPRSS2, CHST2, NUMA1, SLIT2, MAD1L1, RGS16, SAFB, SCGB1D2, MTCL1, COL3A1, TBX3, FADS1, WDR6, KIF13B, MYO1D, PLCB3, HMGA1, COL1A2, DGCR8, VPS51, AKT3, CXXC1,
TGFBI, LRPAP1, ITGA3, ZNF331, CUL9, INHBA, MAGEA3, MEST, SLC7A1, RIN2, FAM53B, BANP, THBS3, LTBP2, LMNA, GSDMB, SH3BP4, CD81, RBM6, MMP11, IGF2R, GOLGA4, ENTPD6
